Organism: Homo sapiens
Source: Enrichr library LINCS L1000 Chem Pert
Set type: genes differentially expressed after treatment with a drug or compound
Resource: https://clue.io/

Up-regulated or higher (56):
- ABI2 (abl interactor 2)
- ABL1 (ABL proto-oncogene 1, non-receptor tyrosine kinase)
- AGK (acylglycerol kinase)
- AGO2 (argonaute RISC catalytic component 2)
- AMDHD2 (amidohydrolase domain containing 2)
- APBA1 (amyloid beta precursor protein binding family A member 1)
- APBB2 (amyloid beta precursor protein binding family B member 2)
- ARFIP1 (ARF interacting protein 1)
- ARHGAP28 (Rho GTPase activating protein 28)
- ARHGAP35 (Rho GTPase activating protein 35)
- ARID5B (AT-rich interaction domain 5B)
- ARIH1 (ariadne RBR E3 ubiquitin protein ligase 1)
- ASMT (acetylserotonin O-methyltransferase)
- ATP11B (ATPase phospholipid transporting 11B (putative))
- ATP2B2 (ATPase plasma membrane Ca2+ transporting 2)
- BMP10 (bone morphogenetic protein 10)
- C1orf35 (chromosome 1 open reading frame 35)
- CA12 (carbonic anhydrase 12)
- CA14 (carbonic anhydrase 14)
- CACNG4 (calcium voltage-gated channel auxiliary subunit gamma 4)
- CACNG5 (calcium voltage-gated channel auxiliary subunit gamma 5)
- CASP6 (caspase 6)
- CD8B (CD8 subunit beta)
- CLDN15 (claudin 15)
- CPS1 (carbamoyl-phosphate synthase 1)
- CRB1 (crumbs cell polarity complex component 1)
- CYP51A1 (cytochrome P450 family 51 subfamily A member 1)
- CYTH1 (cytohesin 1)
- DDIT4 (DNA damage inducible transcript 4)
- DMWD (DM1 locus, WD repeat containing)
- DSG2 (desmoglein 2)
- EPOR (erythropoietin receptor)
- FZD1 (frizzled class receptor 1)
- GPR161 (G protein-coupled receptor 161)
- HCN2 (hyperpolarization activated cyclic nucleotide gated potassium and sodium channel 2)
- HEXA (hexosaminidase subunit alpha)
- HLF (HLF transcription factor, PAR bZIP family member)
- ICAM1 (intercellular adhesion molecule 1)
- IPO9 (importin 9)
- ISOC1 (isochorismatase domain containing 1)
- ITPR1 (inositol 1,4,5-trisphosphate receptor type 1)
- LAMC3 (laminin subunit gamma 3)
- LPCAT4 (lysophosphatidylcholine acyltransferase 4)
- LYRM1 (LYR motif containing 1)
- NAXD (NAD(P)HX dehydratase)
- NQO2 (N-ribosyldihydronicotinamide:quinone dehydrogenase 2)
- PAK6 (p21 (RAC1) activated kinase 6)
- PCGF2 (polycomb group ring finger 2)
- PIGH (phosphatidylinositol glycan anchor biosynthesis class H)
- PTK2B (protein tyrosine kinase 2 beta)
- RASGRF1 (Ras protein specific guanine nucleotide releasing factor 1)
- RENBP (renin binding protein)
- SLC14A2 (solute carrier family 14 member 2)
- SORBS3 (sorbin and SH3 domain containing 3)
- TRAPPC6A (trafficking protein particle complex subunit 6A)
- WWC2 (WW and C2 domain containing 2)

Down-regulated or lower (24):
ASRGL1, CDKN2D, HHLA1, HNF4A, NR5A2, ABHD6, NR5A1, NBR1, WASHC3, SNHG20, NFATC3, BEX4, G6PC2, NPR2, MEIS3P1, PSMG1, AKR1C1, MAP2K2, SMNDC1, MTMR7, NUDT7, CPA2, AKT1, ANK1

Set: CPC011 VCAP 6H-exemestane-10.0
